# CPC013 NPC 24H-np-010914-10.0

Organism: Homo sapiens
Source: Enrichr library LINCS L1000 Chem Pert
Set type: genes differentially expressed after treatment with a drug or compound
Resource: https://clue.io/

Up-regulated or higher (52):
- ADRA1A (adrenoceptor alpha 1A)
- AK2 (adenylate kinase 2)
- APEH (acylaminoacyl-peptide hydrolase)
- APOBEC3A (apolipoprotein B mRNA editing enzyme catalytic subunit 3A)
- APOC4 (apolipoprotein C4)
- ARHGAP28 (Rho GTPase activating protein 28)
- ARHGDIA (Rho GDP dissociation inhibitor alpha)
- ASGR2 (asialoglycoprotein receptor 2)
- ASMTL (acetylserotonin O-methyltransferase like)
- BRCA2 (BRCA2 DNA repair associated)
- CCND2 (cyclin D2)
- CDH3 (cadherin 3)
- CEP104 (centrosomal protein 104)
- CLN5 (CLN5 lysosomal BMP synthase)
- DIPK2B (divergent protein kinase domain 2B)
- DNMT1 (DNA methyltransferase 1)
- DTX2 (deltex E3 ubiquitin ligase 2)
- ELF5 (E74 like ETS transcription factor 5)
- GMDS (GDP-mannose 4,6-dehydratase)
- HERC6 (HECT and RLD domain containing E3 ubiquitin protein ligase family member 6)
- IL16 (interleukin 16)
- INF2 (inverted formin 2)
- KAT8 (lysine acetyltransferase 8)
- KCNMA1 (potassium calcium-activated channel subfamily M alpha 1)
- KIAA0509
- LRPAP1 (LDL receptor related protein associated protein 1)
- MAP2K2 (mitogen-activated protein kinase kinase 2)
- MEIS3P1 (Meis homeobox 3 pseudogene 1)
- MLEC (malectin)
- MT1G (metallothionein 1G)
- NBR1 (NBR1 autophagy cargo receptor)
- NCR3 (natural cytotoxicity triggering receptor 3)
- NQO2 (N-ribosyldihydronicotinamide:quinone dehydrogenase 2)
- NUBP2 (NUBP iron-sulfur cluster assembly factor 2, cytosolic)
- NUDT21 (nudix hydrolase 21)
- ODR4 (odr-4 GPCR localization factor homolog)
- PMS2P5 (PMS1 homolog 2, mismatch repair system component pseudogene 5)
- POLR2K (RNA polymerase II, I and III subunit K)
- PPP1R14B (protein phosphatase 1 regulatory inhibitor subunit 14B)
- PSG3 (pregnancy specific beta-1-glycoprotein 3)
- RAD50 (RAD50 double strand break repair protein)
- SCYL3 (SCY1 like pseudokinase 3)
- SFRP1 (secreted frizzled related protein 1)
- SLC38A7 (solute carrier family 38 member 7)
- SNHG20 (small nucleolar RNA host gene 20)
- TAFAZZIN (tafazzin, phospholipid-lysophospholipid transacylase)
- TBC1D1 (TBC1 domain family member 1)
- TGFBR2 (transforming growth factor beta receptor 2)
- TJAP1 (tight junction associated protein 1)
- UBR7 (ubiquitin protein ligase E3 component n-recognin 7)
- VAMP3 (vesicle associated membrane protein 3)
- ZKSCAN5 (zinc finger with KRAB and SCAN domains 5)

Down-regulated or lower (51):
- ASMT (acetylserotonin O-methyltransferase)
- ZRSR2 (zinc finger CCCH-type, RNA binding motif and serine/arginine rich 2)
- URI1 (URI1 prefoldin like chaperone)
- BCR (BCR activator of RhoGEF and GTPase)
- CADM4 (cell adhesion molecule 4)
- ZYX (zyxin)
- NALF2 (NALCN channel auxiliary factor 2)
- ZP2 (zona pellucida glycoprotein 2)
- HDC (histidine decarboxylase)
- ZPBP (zona pellucida binding protein)
- ZSCAN12 (zinc finger and SCAN domain containing 12)
- C6orf62 (chromosome 6 open reading frame 62)
- FDFT1 (farnesyl-diphosphate farnesyltransferase 1)
- DTNA (dystrobrevin alpha)
- ADD3 (adducin 3)
- POLR1HASP (POLR1H antisense, pseudogene)
- ARRB2 (arrestin beta 2)
- PNKP (polynucleotide kinase 3'-phosphatase)
- ESS2 (ess-2 spliceosome associated protein)
- HCG4 (HLA complex group 4)
- CD7 (CD7 molecule)
- ZNF84 (zinc finger protein 84)
- HNRNPL (heterogeneous nuclear ribonucleoprotein L)
- FAM149B1 (family with sequence similarity 149 member B1)
- GRM4 (glutamate metabotropic receptor 4)
- HMGCS1 (3-hydroxy-3-methylglutaryl-CoA synthase 1)
- CSGALNACT2 (chondroitin sulfate N-acetylgalactosaminyltransferase 2)
- ARHGAP25 (Rho GTPase activating protein 25)
- CHD3 (chromodomain helicase DNA binding protein 3)
- ZNF839 (zinc finger protein 839)
- KLK8 (kallikrein related peptidase 8)
- FASTKD1 (FASTK mitochondrial RNA regulator 1)
- DLEC1 (DLEC1 cilia and flagella associated protein)
- NUP188 (nucleoporin 188)
- GUCY1B1 (guanylate cyclase 1 soluble subunit beta 1)
- EBLN2 (endogenous Bornavirus like nucleoprotein 2)
- LPAR2 (lysophosphatidic acid receptor 2)
- ZNHIT1 (zinc finger HIT-type containing 1)
- APBB2 (amyloid beta precursor protein binding family B member 2)
- GUCY1B2 (guanylate cyclase 1 soluble subunit beta 2 (pseudogene))
- CD207 (CD207 molecule)
- PIN1 (peptidylprolyl cis/trans isomerase, NIMA-interacting 1)
- DEPDC5 (DEP domain containing 5, GATOR1 subcomplex subunit)
- IMPDH1 (inosine monophosphate dehydrogenase 1)
- HAVCR1 (hepatitis A virus cellular receptor 1)
- RARB (retinoic acid receptor beta)
- XPNPEP2 (X-prolyl aminopeptidase 2)
- DNAJB2 (DnaJ heat shock protein family (Hsp40) member B2)
- EHD3 (EH domain containing 3)
- DHRS2 (dehydrogenase/reductase 2)
- IL27RA (interleukin 27 receptor subunit alpha)
